Set: SPATA19
Species: Homo sapiens
Database: Harmonizome dataset LINCS L1000 CMAP CRISPR Knockout Consensus Signatures
Link: https://ncbi.nlm.nih.gov/gene/219938
Set type: gene perturbation
Association: gene-gene associations by differential expression of gene A following perturbation of gene B
Measurement: gene expression by L1000 assay

Increased expression (249):
ZDHHC6, RPS4Y1, CASP2, S100A2, PRDX2, EIF1AY, IMPA2, AKR7A2, KDM5D, CSRP3, TACSTD2, RPS5, HBB, DNAJA3, HPGD, CSTA, ASF1B, NQO1, NR2F1, DCXR, FXYD3, MYBPC1, CRLF1, GLO1, SRSF1,
H1-0, NFATC3, SORD, HAL, NUSAP1, GSTT1, TYRP1, TRMT5, KIF20A, CST3, HSDL2, KRT1, PGC, BIRC5, RXRA, TMSB15A, CCNA2, ARID4A, IDH2, CTSH, CPS1, RNASEH2A, NCAPD3, MDFIC, LY6D,
ACSL5, NES, TMEM45A, TTN, HELLS, AKR7A3, MYL1, SRP9, MB, NDP, WNT5A, KRT13, ARHGEF12, SFN, TNNI2, COQ2, NREP, LANCL1, FOXF1, TMEM14B, FABP7, AURKB, VPS72, SLC47A1, MSMO1,
POLE2, ACAT2, NQO2, MRPS16, NEIL3, MYOZ1, PPP3CB, DLGAP5, TNNC2, SLC2A4RG, SPINK5, SLC22A4, KRT2, PDIA3, MYL2, SRD5A1, UQCR10, LGALS1, IL1RN, CCNF, SFTPC, FGFR1, ATAD2, PSIP1, RAPSN,
IGFBP2, HNMT, EIF2S3, HOPX, GANAB, LTBP1, PPP1R3C, BMAL2, CNTN1, GSTT2, HADHA, CDCA3, SRSF6, RAB25, PRMT1, SLC37A4, GLB1, CKM, ACP6, SLC7A11, RNF167, GPSM2, AURKA, EPHX1, THAP12,
TMEM168, EIF2AK2, FERMT1, PSRC1, TMEM165, LYZ, LARS1, TIA1, SNRPB, WDR76, FANCG, TRMT2B, CYC1, HDAC3, IMPDH2, ATP2A1, RRM1, PAH, TM9SF3, CCNB2, TPM3, ASF1A, DAZAP2, C7, BST2,
KIF11, TNNC1, MYH2, ACTB, IFITM3, P4HB, ALDH6A1, RDH11, FOXM1, CDCA4, DHCR7, ACACA, FXYD6, EIF4EBP1, LRIG1, CEP55, RPL29, KRT17, PXMP4, OIP5, UQCRC1, LMNB1, CD1C, SFTPA2, SLC7A1,
HNRNPL, HMGN2, PTK2, F8, ANGEL2, GPX1, IER2, NSD2, LIG1, TPX2, TMEM100, TAGLN2, GINS1, SEPTIN10, FBN2, IDE, NTS, KCNN4, PPA2, UBE2E3, UNC13B, P2RY14, RHOA, KRT10, GNPAT,
SKIC8, SLN, PHB2, CDKN3, TNNT1, NIBAN1, KLK12, SMCO4, LORICRIN, NCKIPSD, NHLRC2, ASH2L, ABI2, CD82, MCM5, XRCC6, SCGB1A1, MYL11, DEPDC1, NCAPG2, LGALS3, LGALS13, RANBP1, ACP3, MXI1,
CENPA, IGFLR1, CETN2, DDOST, MYOT, TDP1, KIF18B, SLC25A11, KIF15, TBL1X, ACTA1, SRPRA, PRIM1, ANOS1, GOT2, TPI1, SNCAIP, BANK1, MOXD1, NEK7, RPA3, NHS, ANAPC15, COL3A1

Decreased expression (249):
MAP7, TFPI2, CASP10, JMJD6, LAMB1, GADD45A, APOD, H1-2, TFF1, HSPA1A, NID2, XIC, HSPA2, POU2AF1, INHBA, SCGB2A2, ISG20, RRAGC, SYNGR3, BEX4, PROM1, PLAAT3, FNDC3B, HMOX1, GEM,
HOXC6, SFRP4, AREG, MUC2, HSPA6, F2RL1, PNMA8A, POLR2D, PLAAT4, IFI27, RGS16, DNAJC2, MX1, KCNJ16, GNG11, ADM, MGLL, EGR1, SCG5, HSPH1, TNFRSF17, MVP, CCN2, GPNMB, GNAS,
NT5E, MMP1, SAT1, PLK2, FN1, STC1, AKAP12, DUSP5, GUCY1A1, TAC1, THBS2, SEC62, KLHL24, DNAJC6, ALDH1A1, GNL2, DEPTOR, SGK1, P2RX5, DDX3X, TPD52L1, CTSZ, FCGBP, CD38, H2AC6,
GALNT14, IPO13, H2BC12, HTRA1, ABCB1, PFKFB3, SCPEP1, GLOD4, MZB1, TAP1, ZNF165, ITM2C, WIPI1, RBM34, LEFTY1, ARMCX3, NAMPT, CTSD, CLDN3, EIF6, NEU1, COMP, PIP, SWAP70, CYFIP2,
MT1X, PCDH9, MFAP5, IFIT1, VNN1, ANKRD11, AEBP1, ISG15, CDKN1A, EFNA1, SYT1, CXCL11, ADAMTS1, POLG2, DNAJC12, H2BC5, PTK2B, ELMO1, CD14, HK2, CA12, CLEC2B, LXN, CRISP3, ZFP36L2,
FHL2, FGB, COL10A1, GPRC5A, CST1, DUSP4, PXDC1, PLIN2, TIPARP, BRD2, SLC1A1, HIP1R, CXCL8, LYN, SLC20A1, KIF2A, ANXA1, YPEL5, IER5, MCM2, SLC38A1, IFNGR1, RTCA, RIPK2, CEL,
ZC3H12A, ATP1B3, KLF2, PLXNC1, ATF3, FKBP11, PMAIP1, NEFM, MYC, TSC22D2, BHLHE41, IGF1R, FAM117A, ADCY1, TM4SF1, EIF5B, ZFP36, UBE2L6, FOXD1, PELI1, JCHAIN, ZG16, TSPAN13, DDX21, SLC35D1,
LRRFIP1, KLF6, TDO2, CRK, MXRA5, CD55, CYP1B1, SLC2A3, NOL3, WASL, ABAT, RSAD2, NNMT, SLC39A8, CXCL10, LGALS4, MMP3, MAP1LC3B, TMEM176B, ANGPT2, DYNLL1, GCH1, GCG, IL6, KDM6B,
CFB, SPAG9, RSRC2, JAM3, SLC39A14, SCGB2A1, ANKRD36, MYO6, PARP12, ADGRG6, RND3, RETREG1, ANGPTL4, DNMT3A, SERINC1, AKIRIN1, SLC3A1, PSMD12, TSPYL5, HSP90AA1, CXCL2, EHD3, BAMBI, MAGEA3, SNAI2,
FTH1, VPS37B, RBPMS, TCP1, EPCAM, COL15A1, DPP4, CSPP1, STAT1, PIM2, COBL, PTP4A1, C3orf52, NR4A1, SIK1, LIPG, PTGER4, AMDHD2, PPP1R15A, HTATIP2, C3, MLLT3, CD163, GPA33
